# minaprine-1468

Organism: Homo sapiens
Source: Harmonizome dataset CMAP Signatures of Differentially Expressed Genes for Small Molecules
Set type: small molecule perturbation
Association: gene-small molecule associations by differential expression of gene following small molecule perturbation
Measurement: gene expression by microarray

Increased expression (99):
AAGAB, AKT3, ALDH4A1, APBA2, APOBEC3G, ARHGDIB, ARID3B, ASAP3, ASIC3, ATP11A, C2orf72, CAMK1D, CCPG1, CFLAR, CHRNA1, CLDN17, CLU, COL1A1, CTDSPL, DDX17, DICER1, DMWD, DNAJB12, DYNC2H1, EDNRA,
EFR3B, ELOVL5, EPM2A, ERAP1, ESR1, F3, FAM169A, FBXO11, FGL2, FLJ11292, GOSR2, GPRC5D, HDAC11, HOXC10, IDS, KANSL1L, KIF25-AS1, KMT2A, LAMP1, LIMCH1, LMAN1, LOC399491, LY6G6C, MAPK8, MGC12488,
MLLT10, MRPL41, NCAPH2, NF2, NOP16, NOTCH4, NPTXR, NTF3, OSGIN2, PADI1, PARP16, PHLDB1, PIGN, PLCB1, POU2F2, PPP4R4, PSG9, RAB6A, RASAL2, RBP4, RPL10L, RPS14, RPS4Y1, RTEL1, RUNX1T1,
SCAND2P, SCAPER, SIGLEC6, SIK3, SLC7A8, SLC9A5, SMARCD1, SPART, SPRR2B, SPTLC2, SRC, SYK, TAT, TGM2, TLR4, TMEM209, TMOD1, TRIM21, TRPC5, TTC28, TWF2, WIPF1, XDH, ZNF134

Decreased expression (98):
PCSK7, KREMEN2, GCHFR, ATP8B2, WFDC2, IGFBP6, RASSF1, PLA2G10, IL22, EMSY, CLCN5, PIK3R2, TUBA3D, OR7E156P, GNG4, PSTPIP2, ATAD5, REPS2, OR7E47P, KIZ, SMPD2, ZNF442, VEGFB, ITPKB, ARMC6,
ARRB1, FURIN, MED9, ALDH1B1, FBXO22, VGF, C21orf91, ANKZF1, FOXN2, TMEM53, FGD1, WDR25, SPRYD7, PRR4, LAMA3, ZNF428, PARP12, ZFHX3, PIGL, SLC26A2, LIG4, LTBP2, PRELID3A, BMP4, GAMT,
ZC3H12A, ZNF768, PLEKHO2, ASPHD1, KLC2, CENPT, RNF43, SLC31A2, H2AC13, DAPP1, RNF121, B4GALT2, ADPRM, TESC, RFNG, EFNA3, IRF6, SLC25A23, CLSPN, ZNF35, H2AC14, USP36, MITF, XAB2, KYAT1,
FRS2, SLC4A8, RNF126P1, ITGA5, TBX19, TIMM50, SND1-IT1, STARD3, TRPM4, TDRD1, CIC, H2BC4, SNHG3, ADTRP, SP1, LZTS3, TMEM51, INAVA, ZNF423, RIN2, MTHFSD, STX5, CST6
